# CPC015 SKB 24H-epirubicin hydrochloride-10.0

Organism: Homo sapiens
Source: Enrichr library LINCS L1000 Chem Pert
Set type: genes differentially expressed after treatment with a drug or compound
Resource: https://clue.io/

Up-regulated or higher (87):
- ABCE1 (ATP binding cassette subfamily E member 1)
- ABLIM1 (actin binding LIM protein 1)
- ADAMTS8 (ADAM metallopeptidase with thrombospondin type 1 motif 8)
- AGER (advanced glycosylation end-product specific receptor)
- AHCY (adenosylhomocysteinase)
- ANAPC5 (anaphase promoting complex subunit 5)
- APOA1 (apolipoprotein A1)
- ARAP2 (ArfGAP with RhoGAP domain, ankyrin repeat and PH domain 2)
- ATOSB (atos homolog B)
- ATP2A3 (ATPase sarcoplasmic/endoplasmic reticulum Ca2+ transporting 3)
- ATXN10 (ataxin 10)
- BAHCC1 (BAH domain and coiled-coil containing 1)
- BBIP1 (BBSome interacting protein 1)
- BBS10 (Bardet-Biedl syndrome 10)
- BLTP1 (bridge-like lipid transfer protein family member 1)
- BMERB1 (bMERB domain containing 1)
- C2CD2L (C2CD2 like)
- C6orf62 (chromosome 6 open reading frame 62)
- CASQ1 (calsequestrin 1)
- CASQ2 (calsequestrin 2)
- CBFA2T2 (CBFA2/RUNX1 partner transcriptional co-repressor 2)
- CCNC (cyclin C)
- CCND2 (cyclin D2)
- CEP97 (centrosomal protein 97)
- CHML (CHM like Rab escort protein)
- CLCNKB (chloride voltage-gated channel Kb)
- CLOCK (clock circadian regulator)
- DCAF11 (DDB1 and CUL4 associated factor 11)
- DIPK2B (divergent protein kinase domain 2B)
- DKFZP434C153
- DNASE1L2 (deoxyribonuclease 1 like 2)
- DPT (dermatopontin)
- DPYSL4 (dihydropyrimidinase like 4)
- DSP (desmoplakin)
- DTNA (dystrobrevin alpha)
- DYNC1LI2 (dynein cytoplasmic 1 light intermediate chain 2)
- ELK4 (ETS transcription factor ELK4)
- ETF1 (eukaryotic translation termination factor 1)
- FGFR3 (fibroblast growth factor receptor 3)
- FKBP1A (FKBP prolyl isomerase 1A)
- GABRP (gamma-aminobutyric acid type A receptor subunit pi)
- GFAP (glial fibrillary acidic protein)
- GM2A (ganglioside GM2 activator)
- GOLPH3 (golgi phosphoprotein 3)
- GPRASP3 (G protein-coupled receptor associated sorting protein family member 3)
- HAVCR1 (hepatitis A virus cellular receptor 1)
- HMGXB4 (HMG-box containing 4)
- HNMT (histamine N-methyltransferase)
- HSPG2 (heparan sulfate proteoglycan 2)
- HTRA1 (HtrA serine peptidase 1)
- HUNK (hormonally up-regulated Neu-associated kinase)
- HUS1 (HUS1 checkpoint clamp component)
- IFT20 (intraflagellar transport 20)
- IL15 (interleukin 15)
- ITGA10 (integrin subunit alpha 10)
- ITGA2B (integrin subunit alpha 2b)
- ITGB5 (integrin subunit beta 5)
- KCND3 (potassium voltage-gated channel subfamily D member 3)
- KCTD12 (potassium channel tetramerization domain containing 12)
- KERA (keratocan)
- KIF22 (kinesin family member 22)
- KIRREL1 (kirre like nephrin family adhesion molecule 1)
- LDB3 (LIM domain binding 3)
- LOXL1 (lysyl oxidase like 1)
- MPP3 (MAGUK p55 scaffold protein 3)
- NFKBIB (NFKB inhibitor beta)
- NKAPD1 (NKAP domain containing 1)
- NOX4 (NADPH oxidase 4)
- NPAS2 (neuronal PAS domain protein 2)
- NR2F6 (nuclear receptor subfamily 2 group F member 6)
- OLFML2B (olfactomedin like 2B)
- PCMT1 (protein-L-isoaspartate (D-aspartate) O-methyltransferase)
- PDLIM4 (PDZ and LIM domain 4)
- PDPK1 (3-phosphoinositide dependent protein kinase 1)
- PIGF (phosphatidylinositol glycan anchor biosynthesis class F)
- PRDM5 (PR/SET domain 5)
- PTPRJ (protein tyrosine phosphatase receptor type J)
- PUS7L (pseudouridine synthase 7 like)
- QKI (QKI, KH domain containing RNA binding)
- RADX (RPA1 related single stranded DNA binding protein, X-linked)
- SEC63 (SEC63 protein translocation regulator)
- SEPTIN6 (septin 6)
- SHTN1 (shootin 1)
- SMC3 (structural maintenance of chromosomes 3)
- TGFB1 (transforming growth factor beta 1)
- TNFRSF25 (TNF receptor superfamily member 25)
- WFDC8 (WAP four-disulfide core domain 8)

Down-regulated or lower (86):
- AAK1 (AP2 associated kinase 1)
- ABCF1 (ATP binding cassette subfamily F member 1)
- ADAMTS2 (ADAM metallopeptidase with thrombospondin type 1 motif 2)
- ADH5 (alcohol dehydrogenase 5 (class III), chi polypeptide)
- AGPAT4 (1-acylglycerol-3-phosphate O-acyltransferase 4)
- AKR7A3 (aldo-keto reductase family 7 member A3)
- ALDH7A1 (aldehyde dehydrogenase 7 family member A1)
- AMDHD2 (amidohydrolase domain containing 2)
- APOC4 (apolipoprotein C4)
- ASAP3 (ArfGAP with SH3 domain, ankyrin repeat and PH domain 3)
- ASGR2 (asialoglycoprotein receptor 2)
- ATP6V1C1 (ATPase H+ transporting V1 subunit C1)
- AUP1 (AUP1 lipid droplet regulating VLDL assembly factor)
- AURKA (aurora kinase A)
- BABAM2 (BRISC and BRCA1 A complex member 2)
- BCR (BCR activator of RhoGEF and GTPase)
- BHLHE40 (basic helix-loop-helix family member e40)
- BIRC5 (baculoviral IAP repeat containing 5)
- BRCA2 (BRCA2 DNA repair associated)
- C5 (complement C5)
- CACNG4 (calcium voltage-gated channel auxiliary subunit gamma 4)
- CACNG5 (calcium voltage-gated channel auxiliary subunit gamma 5)
- CAMK2B (calcium/calmodulin dependent protein kinase II beta)
- CASP1 (caspase 1)
- CASP6 (caspase 6)
- CCND3 (cyclin D3)
- CENPC (centromere protein C)
- CENPN (centromere protein N)
- CEP85 (centrosomal protein 85)
- CHIC2 (cysteine rich hydrophobic domain 2)
- CHM (CHM Rab escort protein)
- CHRNA5 (cholinergic receptor nicotinic alpha 5 subunit)
- CLCN7 (Cl-/H+ antiporter 7)
- CRB1 (crumbs cell polarity complex component 1)
- DAPK1 (death associated protein kinase 1)
- DDX19A (DEAD-box helicase 19A)
- DNAH3 (dynein axonemal heavy chain 3)
- DNTTIP2 (deoxynucleotidyltransferase terminal interacting protein 2)
- DSN1 (DSN1 component of MIS12 kinetochore complex)
- EIF4B (eukaryotic translation initiation factor 4B)
- EML3 (EMAP like 3)
- ENGASE (endo-beta-N-acetylglucosaminidase)
- ENTREP3 (endosomal transmembrane epsin interactor 3)
- ERC2 (ELKS/RAB6-interacting/CAST family member 2)
- FBXO11 (F-box protein 11)
- FMO2 (flavin containing dimethylaniline monoxygenase 2)
- GMFB (glia maturation factor beta)
- GRB10 (growth factor receptor bound protein 10)
- GTF2E2 (general transcription factor IIE subunit 2)
- HDGFL3 (HDGF like 3)
- HFE (homeostatic iron regulator)
- HGD (homogentisate 1,2-dioxygenase)
- HLA-DOA (major histocompatibility complex, class II, DO alpha)
- HSD17B11 (hydroxysteroid 17-beta dehydrogenase 11)
- HSPH1 (heat shock protein family H (Hsp110) member 1)
- IKBKE (inhibitor of nuclear factor kappa B kinase subunit epsilon)
- JPT2 (Jupiter microtubule associated homolog 2)
- KIF5C (kinesin family member 5C)
- KLHL21 (kelch like family member 21)
- LILRB2 (leukocyte immunoglobulin like receptor B2)
- MRPS2 (mitochondrial ribosomal protein S2)
- MUC1 (mucin 1, cell surface associated)
- NCKAP1 (NCK associated protein 1)
- NOP14-AS1 (NOP14 antisense RNA 1)
- NOSIP (nitric oxide synthase interacting protein)
- PHGDH (phosphoglycerate dehydrogenase)
- PSMD2 (proteasome 26S subunit ubiquitin receptor, non-ATPase 2)
- PSME4 (proteasome activator subunit 4)
- PTK2B (protein tyrosine kinase 2 beta)
- PTPRK (protein tyrosine phosphatase receptor type K)
- RAB3GAP1 (RAB3 GTPase activating protein catalytic subunit 1)
- RNMT (RNA guanine-7 methyltransferase)
- RPL18 (ribosomal protein L18)
- SMYD3 (SET and MYND domain containing 3)
- SORBS3 (sorbin and SH3 domain containing 3)
- SPINK2 (serine peptidase inhibitor Kazal type 2)
- SPN (sialophorin)
- SRC (SRC proto-oncogene, non-receptor tyrosine kinase)
- STAT3 (signal transducer and activator of transcription 3)
- TBP (TATA-box binding protein)
- TCERG1 (transcription elongation regulator 1)
- TIMP2 (TIMP metallopeptidase inhibitor 2)
- ZMYM2 (zinc finger MYM-type containing 2)
- ZNF586 (zinc finger protein 586)
- ZNF821 (zinc finger protein 821)
- ZNF862 (zinc finger protein 862)
